Clobetasol propionate_SW 1271
Homo sapiens, Harmonizome dataset Tahoe Therapeutics Tahoe 100M Perturbation Atlas

Clobetasol propionate perturbation in SW 1271 cell line (Tahoe Therapeutics)

Set type: drug perturbation
Association: gene-drug perturbation associations by differential expression of gene following drug perturbation
Measurement: gene expression by RNA-seq

Increased expression (100):
- TMSB10 (thymosin beta 10)
- BIRC3 (baculoviral IAP repeat containing 3)
- AKAP12 (A-kinase anchoring protein 12)
- ZMYND8 (zinc finger MYND-type containing 8)
- ERRFI1 (ERBB receptor feedback inhibitor 1)
- MBNL1 (muscleblind like splicing regulator 1)
- MT2A (metallothionein 2A)
- EFNA5 (ephrin A5)
- FMNL2 (formin like 2)
- HMGA2 (high mobility group AT-hook 2)
- IGF2BP2 (insulin like growth factor 2 mRNA binding protein 2)
- FKBP5 (FKBP prolyl isomerase 5)
- ESYT2 (extended synaptotagmin 2)
- ANXA2 (annexin A2)
- HIVEP2 (HIVEP zinc finger 2)
- LDHA (lactate dehydrogenase A)
- PTPRG (protein tyrosine phosphatase receptor type G)
- UBE2E2 (ubiquitin conjugating enzyme E2 E2)
- MT1X (metallothionein 1X)
- SOD2 (superoxide dismutase 2)
- MBNL2 (muscleblind like splicing regulator 2)
- CRIM1 (cysteine rich transmembrane BMP regulator 1)
- FNDC3B (fibronectin type III domain containing 3B)
- DNER (delta/notch like EGF repeat containing)
- TBC1D8 (TBC1 domain family member 8)
- ZFHX3 (zinc finger homeobox 3)
- ZBTB38 (zinc finger and BTB domain containing 38)
- TANC2 (tetratricopeptide repeat, ankyrin repeat and coiled-coil containing 2)
- KLF9 (KLF transcription factor 9)
- PNRC1 (proline rich nuclear receptor coactivator 1)
- FGD4 (FYVE, RhoGEF and PH domain containing 4)
- DPYD (dihydropyrimidine dehydrogenase)
- FTH1 (ferritin heavy chain 1)
- ATP1A4 (ATPase Na+/K+ transporting subunit alpha 4)
- TOP1 (DNA topoisomerase I)
- RBM39 (RNA binding motif protein 39)
- N4BP2L2 (NEDD4 binding protein 2 like 2)
- HOMER2 (homer scaffold protein 2)
- RPGR (retinitis pigmentosa GTPase regulator)
- ETS1 (ETS proto-oncogene 1, transcription factor)
- ADAM10 (ADAM metallopeptidase domain 10)
- FARP1 (FERM, ARH/RhoGEF and pleckstrin domain protein 1)
- AGAP1 (ArfGAP with GTPase domain, ankyrin repeat and PH domain 1)
- PALM2AKAP2 (PALM2 and AKAP2 fusion)
- ELL2 (elongation factor for RNA polymerase II 2)
- RNF145 (ring finger protein 145)
- ELOF1 (elongation factor 1)
- FARS2 (phenylalanyl-tRNA synthetase 2, mitochondrial)
- PAN3 (poly(A) specific ribonuclease subunit PAN3)
- CLASP1 (cytoplasmic linker associated protein 1)
- BCL2L1 (BCL2 like 1)
- RECQL (RecQ like helicase)
- DEK (DEK proto-oncogene)
- AKAP13 (A-kinase anchoring protein 13)
- ALCAM (activated leukocyte cell adhesion molecule)
- LPP (LIM domain containing preferred translocation partner in lipoma)
- PTK2 (protein tyrosine kinase 2)
- TSC22D3 (TSC22 domain family member 3)
- HNRNPA2B1 (heterogeneous nuclear ribonucleoprotein A2/B1)
- PDS5A (PDS5 cohesin associated factor A)
- PPP2R5E (protein phosphatase 2 regulatory subunit B'epsilon)
- NEDD4 (NEDD4 E3 ubiquitin protein ligase)
- SNX13 (sorting nexin 13)
- DYNC2H1 (dynein cytoplasmic 2 heavy chain 1)
- WAC (WW domain containing adaptor with coiled-coil)
- DUSP12 (dual specificity phosphatase 12)
- DYNC2I1 (dynein 2 intermediate chain 1)
- PRR16 (proline rich 16)
- VCL (vinculin)
- ARHGEF12 (Rho guanine nucleotide exchange factor 12)
- GPHN (gephyrin)
- TEAD1 (TEA domain transcription factor 1)
- JAK1 (Janus kinase 1)
- MAP4K4 (mitogen-activated protein kinase kinase kinase kinase 4)
- LDLRAD3 (low density lipoprotein receptor class A domain containing 3)
- FAR1 (fatty acyl-CoA reductase 1)
- ZBTB16 (zinc finger and BTB domain containing 16)
- LHFPL2 (LHFPL tetraspan subfamily member 2)
- CKAP5 (cytoskeleton associated protein 5)
- KIF5B (kinesin family member 5B)
- SLC35F2 (solute carrier family 35 member F2)
- SCAPER (S-phase cyclin A associated protein in the ER)
- TGFBR2 (transforming growth factor beta receptor 2)
- GALNT10 (polypeptide N-acetylgalactosaminyltransferase 10)
- HSP90AB1 (heat shock protein 90 alpha family class B member 1)
- WDFY3 (WD repeat and FYVE domain containing 3)
- KLF6 (KLF transcription factor 6)
- BCLAF1 (BCL2 associated transcription factor 1)
- PRKDC (protein kinase, DNA-activated, catalytic subunit)
- EPAS1 (endothelial PAS domain protein 1)
- SLCO4A1 (solute carrier organic anion transporter family member 4A1)
- HECTD1 (HECT domain E3 ubiquitin protein ligase 1)
- SSH2 (slingshot protein phosphatase 2)
- TXNIP (thioredoxin interacting protein)
- CTNNB1 (catenin beta 1)
- CMSS1 (cms1 ribosomal small subunit homolog)
- PHF21A (PHD finger protein 21A)
- MYOF (myoferlin)
- YTHDC2 (YTH N6-methyladenosine RNA binding protein C2)
- FCHO2 (FCH and mu domain containing endocytic adaptor 2)

Decreased expression (100):
GAPDH, PTMA, VIM, HSP90B1, HSPA5, CD44, ZC3HAV1, RIGI, GNAS, PPFIA1, SQSTM1, TPT1, GOLGA4, JMJD1C, PDE4D, DTNA, BHLHE40, ZNF292, SEMA4B, NDRG1, HILPDA, SDC4, GBE1, HERC4, PDE8A,
ASPH, WSB1, JUN, HSP90AA1, IGFBP3, LOC112694756, KIAA1958, SNX14, POLR2A, ZBTB35, ANO6, DERA, CTNNAL1, SMAD3, BIRC6, RPS6, BRD2, ITGA2, CMC1, RDX, HM13, ERO1A, CBFA2T2, BNIP3L, HDAC9,
CALM1, ENO2, KLF7, DENND4A, MAP3K20, TM4SF1, SPAG9, BRD4, MSANTD3, IFIT3, ARFGEF3, FTL, TAF1D, HSPA9, ATF7IP, FGD6, SMC5, ARRDC3, GPRC5A, UMAD1, CEP290, PPFIBP1, SETX, ZNF638, SAMD4A,
TMEM167A, SLC25A37, NUP214, COG5, WWTR1, TUBA1B, ZBTB10, GNPDA1, YBX3, FAM3C, ACTG1, SKIC3, TMEM158, UACA, PTMS, PABPC1, PHLDB2, SMCHD1, KPNA5, CNNM2, WDR45B, YEATS2, EEF2, ANKRD37, SLC36A4
